Organism: Homo sapiens
Source: CM4AI KOLF21J CRISPRi Gene Perturbation Atlas, Harmonizome

Up-regulated genes (295):
A3GALT2, ABHD15, ABLIM3, ACE2, ACOT4, ADGRA1, ALOX15, AP3D1, APP, APTX, ART4, ATP8B4, AURKC, AWAT2, BARX1, BBS1, BCL2A1, BEST3, BEX4, BHLHE41, BMP3, BRI3, BTC, C1QTNF8, C2CD4A,
C2CD4B, C8orf48, CACNG2, CALHM3, CAMK2A, CAPN8, CAPSL, CBLN2, CBR1, CCDC38, CCL19, CCN2, CD34, CD96, CDC20B, CDH19, CDKN3, CEBPE, CEMP1, CFAP141, CFAP184, CFAP45, CFAP95, CFHR4, CFL1,
CHCHD3, CHMP5, CHST5, CLCA1, CLDN9, CLN3, COL6A6, CREB3L4, CRHR1, CSAG1, CSNK2A2IP, CSRP1, CWH43, CX3CL1, CXCL13, CXCL16, CXCR2, DBI, DCST1, DDC, DEPP1, DPP10, EDAR, EFCC1, EHF,
EMX1, ENPP4, EVPLL, EXOC3L4, FADS6, FBXO10, FETUB, FGFBP2, FHL2, FOXC1, FOXD1, FOXP2, FOXQ1, FTO, GAL3ST2, GALNT5, GBP6, GCNT4, GJB5, GLP2R, GOLGA8R, GPAT3, GPHA2, GPR12, GPR149,
GPR78, GPX6, GRAPL, GRIA2, GRIN2C, GYPB, H1-0, H3-7, HBA1, HCRTR2, HKDC1, HMGB4, HNRNPLL, HRC, HUS1B, IFIT2, IL12A, ILDR2, IMPG1, INSYN2B, IQCH, KCNA2, KCNK4, KCNT1, KHDC1L,
KIF12, KLHL1, KMT2A, KPNA7, KRT222, L3MBTL4, LGSN, LIPA, LMBRD1, LMX1B, LOC124906892, LORICRIN, LPA, LPP, LRRN4, LVRN, LYN, MINDY4B, MNX1, MRM2, MS4A4A, MTNR1B, MUC22, MUCL3, MYH13,
MYL6, MYO1A, MYOC, NAPSA, NBR1, NIPSNAP3A, NKD2, NOTCH2NLB, NPIPA6, NUPR1, NUTM2D, OCIAD2, ODAPH, OR10A6, OR51A7, OSBPL6, OSGIN1, OTC, OTOA, P2RY13, PAGE2B, PALMD, PATE3, PAX8, PCDHA8,
PCDHB4, PCDHB6, PCDHGA3, PCP4L1, PDE8A, PEG10, PFN4, PIAS2, PITX3, PLA2G5, PLCB4, PLCXD3, PLN, PON1, POTEI, PPT1, PRM1, PSAPL1, PSAT1, PTGER4, QNG1, R3HDML, RAB28, RBFOX2, RDH16,
RFNG, RGPD4, RGS21, RHEBL1, RHOG, RLBP1, RLF, RNF183, RPL30, RPL7A, RPS14, RPS19, RPS2, RPS6, RPS6KA3, RSAD2, RTP1, RUNX3, SAMD11, SAXO5, SCG2, SCN3A, SEC22C, SECTM1, SEPTIN11,
SERPINA1, SERPIND1, SHANK2, SIRPB2, SLC12A3, SLC22A10, SLC25A37, SLC30A2, SLC39A10, SLC40A1, SLC5A1, SLC6A13, SLC6A2, SLC7A9, SLCO3A1, SLFN11, SOAT2, SORBS1, SOSTDC1, SPATC1L, SPEM1, SPON1, SQOR, SRL, STPG3,
STX10, SVIL, TAB3, TAGLN, TAS2R30, TBL1X, TCF12, TCP11X2, TGFBRAP1, THEM5, THTPA, TMEM151A, TMEM170A, TMEM202, TMEM213, TMEM271, TMPRSS4, TMT1A, TP63, TPRG1L, TPT1, TRAP1, TRHR, TRIM31, TRIM50,
TRIM73, TRPC5OS, TTC16, TUBA1A, TUBA3E, TUBB2B, UBA3, UMODL1, UTP23, VWA7, YAF2, ZBED6, ZBP1, ZC3HC1, ZDHHC8, ZG16B, ZIM3, ZNF285, ZNF436, ZSCAN26

Silenced gene: PDE12
